# Flumequine

Organism: Homo sapiens
Source: Enrichr library LINCS L1000 Chem Pert Consensus Sigs
Set type: genes differentially expressed after treatment with a drug or compound
Resource: https://maayanlab.cloud/sigcom-lincs/#/Download

Up-regulated or higher (247):
ABHD10, ACOT9, ACSL1, ACSL5, ACYP1, ACYP2, ADAMDEC1, ADAMTS5, ADGRG2, ADH1B, ADIRF, ALCAM, ALDH1A1, ALG5, APOD, APOO, AQP9, ARG2, ASCL1, ATP5F1C, ATP6V0E2, B2M, BAG2, BCAS1, BCHE,
BCL2A1, CAPN3, CCL5, CCNB1, CD14, CD34, CD36, CD52, CD81, CDO1, CEACAM1, CES1, CFD, CFH, CGRRF1, CLEC2B, CMC2, COLEC12, COPS4, COX6B1, COX7A1, COX7B, CRABP2, CSGALNACT1, CSRP3,
CXCL13, CYCS, DCLK1, DCLRE1C, DCN, DCXR, DECR1, DHTKD1, DKK2, ECI2, EDN3, EED, EFEMP1, EFHD1, EGFL6, EGR2, EMP1, EPS8, ERGIC2, ETNK1, ETNPPL, FABP4, FAM169A, FGF9, FHL1,
FIS1, FKBP14, FNTA, G3BP1, GABRP, GHR, GMFG, GMPR, GNLY, GOLM1, GOLT1B, GPR18, GPX7, GYG1, GZMB, HMGB1, HOPX, HSBP1, HSD11B1, HSPA14, HTR2B, IFI44L, IFI6, IFITM2, IFITM3,
IFNG, IGF1, IGFBP5, IL1R1, IL27RA, ISG20, KLHL24, KLHL41, KLK2, KRT19, KRT7, LDB3, LGALS1, LPAR1, LY6E, MAB21L2, MAGED2, MAGEH1, MAOB, MAP2K6, MB, MBP, MCCC1, MCTS1, MDK,
MFAP5, MME, MOB4, MPDZ, MRPL58, MRPS35, MSMB, MT1M, MT1X, MT2A, MTERF3, MXRA7, MYBPC1, MYL2, MYOZ2, N4BP2L2, NDUFA3, NDUFA9, NDUFB11, NDUFS4, NEBL, NEK7, NFKBIB, NKG7, NMI,
NMT2, NR2F1, NR3C1, NRN1, NUP37, NUPR1, NUSAP1, NYNRIN, OGN, OLFM1, ORC5, OSR2, P2RX4, PAGE4, PAX5, PBK, PCOLCE2, PCP4, PDE4B, PDE4DIP, PDGFRL, PDLIM3, PENK, PEX2, PFDN5,
PHYH, PLA1A, PLAC8, PLGRKT, POLR2I, POLR2J, POLR2K, POPDC3, POSTN, PRKACB, PRKCB, PRKCH, PRKCQ, PRRG1, PRTN3, PTGIS, QRSL1, RAD51C, RARRES1, RASSF2, RBM3, RBP1, RDH11, REEP5, RGS2,
RLN1, RNF43, ROBO1, RRAS2, RRP8, RUNX3, RYR1, S100A13, SAR1B, SCG5, SCUBE2, SEPHS1, SERPINA3, SH3BGR, SLC15A2, SLC26A3, SLC35A1, SLC38A1, SLC5A6, SLIRP, SMPX, SNAP25, SPARCL1, SRPX, SSPN,
STEAP1, STK3, STOM, SYCP2, SYNM, SYT1, TARP, TCF12, TEX30, TFPI, TIMM17A, TLR4, TNNT1, TOR1AIP1, TPD52, TRAPPC2L, TSPYL5, UBQLN2, UGCG, WASHC3, WFDC2, ZFYVE16

Down-regulated or lower (249):
ABCB6, ABCC3, ABLIM1, ACTN1, ACTN4, ADD2, ADGRG6, AFP, AGRN, AGTR1, AHNAK2, AKR1B10, ALDH2, ALDH3B1, ALDOC, APLP2, AQP3, ARHGEF28, ARHGEF40, BIRC3, BMP2, C4BPA, CA12, CA2, CA9,
CADM1, CAMKK2, CARD10, CARHSP1, CCN2, CD1A, CD59, CDC37, CEACAM6, CHAC1, CHI3L2, CHST1, CHST3, CLIP2, CLTA, CLTB, CNR1, CPB1, CSNK2A1, CTNND1, CTSA, CTSE, CTSV, CYP4B1, DEPP1,
DHCR24, DHRS1, DHRS2, DIAPH1, DSG3, DUSP5, DUSP7, DVL1, EDNRB, EEIG1, EFNB2, EGR1, EIF1AY, EIF3B, EPB41L1, EPHA2, EPHB6, EXT1, FASTKD5, FERMT1, FGFR3, FLNA, FLRT3, FNDC3B, FOLR1,
FOXN3, FRAT2, FRZB, FSCN1, FST, FZD2, FZD5, GALNT2, GALNT3, GAS6, GAS7, GJA1, GJB3, GMDS, GPC1, GPX2, GPX3, GRIA2, GSTP1, HK1, HLA-DQB2, HMGCS1, HMOX1, HSPA4, HYAL1,
IER3, IGF1R, IMPA2, INAVA, INPP5A, ITGA3, ITGA6, ITGA8, ITGAV, ITGB4, ITPR3, ITPRID2, JAG1, JCHAIN, JUP, KAZN, KDM5D, KHDRBS3, KLF5, KLK10, KRT14, KRT16, KRT6B, LAD1, LAMB1,
LAMB3, LASP1, LCK, LCN2, LEFTY1, LGALS3, LGALS4, LGR4, LMNA, LPCAT1, LRP2, LY75, LYZ, MAP3K4, MAP4K4, MARCKS, MAST4, MAT2A, MICALL1, MICALL2, MINK1, MRC2, MRPS16, MSLN, MVP,
MYH10, MYH9, NCKAP1, NDRG1, NLGN4X, NPTX2, NPY1R, OLFML2A, OSBPL10, OSBPL3, P3H2, PAFAH1B1, PAK1, PANK2, PBX3, PCNA, PDIA5, PDLIM4, PDZK1IP1, PGAM1, PIP4K2B, PITX1, PLAA, PLAT, PLK2,
PLXNB2, PODXL, PPP1R13L, PPP2R5E, PRSS3, PSAP, PTEN, PYGB, QSOX1, RAP2B, RETREG2, RHOT2, RRBP1, RRP12, RRP1B, RRS1, RTN4, SDC1, SDC4, SERPINA1, SERPINA6, SERPINB5, SERPINE1, SFTPC, SFTPD,
SHB, SIK1, SLC20A1, SLC2A1, SLC3A1, SLC4A1, SLC6A8, SLC75A1, SLC7A5, SLK, SLPI, SOWAHC, SOX9, SPINK2, SPTAN1, SREBF2, SRRM2, ST6GALNAC5, STEAP3, STUB1, TAX1BP3, TBX2, TCF20, TENT5A, TGFA,
TGFBI, TKT, TM4SF1, TMBIM1, TMEM164, TNIP1, TOMM34, TOPORS, TRIM29, TUBA4A, VCL, VCP, VEGFA, VNN1, VOPP1, VPS13A, WIPI2, WNT5A, WT1, YWHAH, ZBTB18, ZFAND5, ZNF318, ZNF512B
